CRCGN015_HEPG2_48H:A06
Homo sapiens, Harmonizome dataset Carcinogenome Chemical Perturbation Carcinogenicity Signatures

DMSO perturbation at 48 h in HEPG2 (Carcinogenome)

Set type: small molecule perturbation
Association: gene-small molecule perturbation associations by differential expression of gene following small molecule perturbation
Measurement: gene expression by L1000 assay

Increased expression (6):
SCRN1, DHX29, ANO10, ZNF586, VAPB, PCCB

Decreased expression (4):
- TM9SF3 (transmembrane 9 superfamily member 3)
- UFM1 (ubiquitin fold modifier 1)
- CYTH3 (cytohesin 3)
- TEX10 (testis expressed 10)
